C11orf24
Homo sapiens, CM4AI KOLF21J CRISPRi Gene Perturbation Atlas, Harmonizome

Up-regulated genes (255):
MYMK, FAM237B, SUSD2, SAMD8, SMIM35, HLA-DOB, LIF, NPIPB5, UBIAD1, GBA3, EIF3I, SMPD3, SYTL5, DNAI2, CSF2, RAB12, GATA5, DLGAP4, KLB, HNRNPA1, TAB3, EVPL, LPO, GK3, SIRT1,
MAB21L4, TTR, LHX2, MYO7A, H3C13, ZNF467, E2F4, RLBP1, TMEM183A, ASPA, SEC61B, PTGDR2, SAXO5, ANP32B, GRHL3, STMND1, PCDHAC2, LYL1, ERRFI1, MYH13, PHF24, GLI1, VDAC2, YEATS2, TMEM151A,
PAX5, CNTNAP1, CEACAM20, ZNF285, CAPN14, CRH, CFAP61, ZBTB38, PCDHB12, VPS54, ARHGAP22, PABPC1L2A, NOD2, CD164L2, GLCE, OR10A4, PCDHB11, MEIS1, RAET1E, TLR7, C7, ACTL8, FIMP1, GABRR2, LOC124902436,
OTC, NTRK2, H4C11, GBX2, NTSR2, GAS2L2, HNRNPU, SP6, PWP2, PAPOLB, EFNA2, PPP1R3A, NIPAL4, SLC22A13, LIN7B, KIAA1328, SLA2, DOP1A, ERVV-2, ARR3, CYB5R3, SFTA2, PKN3, DDC, CATSPER3,
JPT1, BTBD10, KIF2B, GPRASP2, SLC25A46, IDUA, KLK15, SLC9A3, VPS13A, SHBG, CABP4, HIPK2, COL19A1, TMEM184A, NEFL, FOXN4, SLN, MALSU1, NLGN3, SLC28A3, POM121L2, OXER1, ELOVL3, MED6, CCR4,
FCN3, RPS6KA4, DDX4, OTOF, CACNA2D4, YPEL4, CDK3, TUBA3E, LAIR1, KLK7, PNLDC1, ANGPTL7, AGXT2, UQCR10, RNF222, LONRF2, TMEM150B, DKK2, GEMIN6, LMOD3, NTSR1, NTRK1, NME1, CATSPERT, CLEC20A,
BSND, GLRA3, GNPDA2, CLEC3A, PPP1R14C, GH1, SEMG1, ODAPH, CSNK1G1, PLVAP, TOPAZ1, CPZ, ZNF214, PTPRM, COL7A1, DERPC, MAEL, NT5C1B, IRF3, STING1, SBSN, ADRA2A, FKBP6, EXOC3L4, TBX15,
MTTP, ZNF324B, SCN7A, COL5A3, PHB1, CCL27, PNRC1, AHSG, ZGRF1, MAPK7, ZNF835, CYP3A43, ACTMAP, ST3GAL2, CHRNA5, TNIP3, NOG, ZPBP, IFI35, DPPA4, DNAJB13, ALDH1A2, PADI4, BTBD19, ERICH3,
CFAP65, TDRD9, HPR, EFNA3, MIOX, ZNF672, MMACHC, CIMAP1D, TBXA2R, SYT5, UBE2QL1, SCGB1A1, RAB2A, LLGL2, FAM131C, SPATA31G1, CRYBA4, SLC9A5, ATP1A4, CXCL16, LOX, JAM2, FCMR, NFAM1, SLC4A1,
RBM47, IL12A, MYADML2, NPIPB7, PPP1R27, SLC6A17, KCNA1, BTBD18, TRAPPC3L, WNT8B, PRAP1, PODN, RDH14, MAGIX, FGF10, AGO1, PHOSPHO1, CHODL, SIX6, RPS13, DMRTC1B, MEP1A, NECTIN4, KCNK7, DOK7,
OR2AT4, CGGBP1, ADAMTS14, PCDHB10, GUCY2D
